Organism: Homo sapiens
Source: Harmonizome dataset Tahoe Therapeutics Tahoe 100M Perturbation Atlas
Set type: drug perturbation
Association: gene-drug perturbation associations by differential expression of gene following drug perturbation
Measurement: gene expression by RNA-seq

Increased expression (100):
FTH1 FAM13A VEGFA MDM2 ZNF292 GPRC5A RNF145 NDRG1 MUC6 ANKRD11 RBPJ TNS4 NUP58 TNFRSF10B PPP2R2A MED13L UBA6 CCNY EEF2 RREB1 SRRM2 NAMPT TXNIP WAC CCNL1
RBM39 KMT2E FLNB KDM6A ERRFI1 PCBP2 PLAUR EREG TFG FHIP1A P4HA1 TMSB4X LRRC1 BCLAF1 RPL3 FXR1 HSP90AB1 EIF4B LUC7L3 SLC2A1 DHX15 SREK1 EEF1A1 ESYT2 RAB6A
CALB1 TPM3 PICALM CD46 YTHDC1 STRN3 SFPQ MUC5AC ADAM17 MYH9 CDC73 RYBP PRRC2C FNBP1L EIF4G2 ITGB1 SLK GPCPD1 YAP1 HNRNPA1 NPM1 OGT SREBF1 PUM1 FOSL1
EWSR1 NCKAP1 SLC35A3 IBTK MIER1 KCNK1 FUT3 HOOK2 HERC3 CTNNB1 USP3 ZFAND3 YWHAZ ABHD2 ESRP1 CUL3 HSPA8 RPS18 ATP13A3 KCMF1 COPA HELZ TIPARP SESN2 XPO1

Decreased expression (100):
GAPDH, SLC12A2, TPT1, HSPA5, TMSB10, PTMA, NPSR1, ATP1B1, GMDS, RPLP1, ACTG1, PTPRK, CD55, RPS6, LOC112694756, NALF1, RPLP0, MYO1E, RPS8, RPL34, EXT1, FTL, ALCAM, VCL, CADPS,
GDF15, ONECUT3, PABPC1, RPS24, AHNAK, RPL35A, RPL8, POF1B, GPHN, S100A10, RPL19, AGR2, EIF1, ARL6IP1, RPS19, RPL32, PITPNC1, RPL12, RPL11, TAS2R14, PIGR, AGAP1, GREB1L, HDLBP, RPL23,
LOC102724023, RPS23, TTC3, RPL27A, KRT18, ASPH, RPL28, PTPRB, MBNL1, PPP3CA, SLC38A2, RPLP2, PATJ, RPS21, EZR, S100P, LDHA, CD44, EHBP1, LAMA4, SCD, RPS29, SMYD3, EMP1, HMGA1,
ARF1, S100A9, IER3, RPL31, ZBTB20, PRG2, SVIL, ANXA1, GNAS, TNFRSF21, ZSWIM6, SLCO1B3-SLCO1B7, RRBP1, RPL26, MT2A, RPS11, RPS5, HSP90B1, ACTN4, RPL36, RPL7A, MARCHF3, FHIT, RPS25, RPL13A

Set: Diphenhydramine_LS 180
Diphenhydramine perturbation in LS 180 cell line (Tahoe Therapeutics)
